# HPS4

Organism: Homo sapiens
Source: Harmonizome dataset CM4AI KOLF21J CRISPRi Gene Perturbation Atlas
Set type: gene perturbation
Association: gene-gene perturbation associations by differential expression of gene A following perturbation of gene B
Measurement: gene expression by RNA-seq

Hermansky-Pudlak syndrome 4. This gene encodes a protein component of biogenesis of lysosome-related organelles complexes (BLOC). BLOC complexes are important for the formation of endosomal-lysosomal organelles such as melanosomes and platelet dense granules. Mutations in this gene result in subtype 4 of Hermansky-Pudlak syndrome, a form of albinism. Alternative splicing results in multiple transcript variants. [provided by RefSeq, Aug 2012] (NCBI Entrez Gene Database, 89781)

Increased expression (224):
COL19A1 CA1 NPIPA7 RAB27B MS4A5 PPEF2 FAM186A IGFBP2 KCNK9 OR2A12 SLC6A1 SPATA22 SMAD9 PCDHAC2 JAML SMIM45 LMX1B GALNTL6 PHOX2A CST11 ROBO4 LGALS4 CABP4 TNFRSF6B BTK
SLC22A7 SLC6A2 CD274 AGTR1 LY86 ALDH8A1 TBX3 CELF3 SELPLG GAD1 TRIM17 TSGA13 CD160 ADM5 ABCG5 C1orf146 MS4A15 MS4A14 CX3CR1 MOGAT3 SLC28A3 TNFSF13 MISP TNFSF10 CCDC146
FETUB SIGLEC7 ASB12 MMP20 CIITA NAA11 TNFSF18 PTGS1 SPATA31H1 GMCL2 STING1 SULT1B1 OTOF MCHR2 CXCL13 OR6F1 NEURL3 ADRB3 GK3 PLAAT2 EXOC1L IRF2-DT REELD1 NOTCH2NLB AKAIN1
CLEC20A TAFA3 LRTM3 MINAR2 CCNG1 LTF LTB SIM2 NPHP4 VIT LOC390937 FPR1 SLC22A11 SLC22A16 ANGPT1 MS4A6E C1orf162 NHLRC4 ACE2 LRRC71 FRK PTCHD3 C7orf57 NPFF LYLDT1
SH3TC2 TLR5 TSSK4 RNASE9 ESAM MRAP PSKH2 CCDC27 CAGE1 C22orf42 PLA1A ITGA10 HTR1B CLEC4C CPA4 APOD CCL27 PLAT SERPINB12 SPATA31E1 TIGD3 SPO11 SLC11A1 NR5A1 NT5C1A
NT5C1B MGP PPP1R27 SMPD1 MB BHLHA15 LRRC24 CFB CFH KCNA5 MSMP PSG3 RSPH10B2 DCT CFAP126 LEUTX NKX6-1 MYADML2 CAPSL SLC36A3 ABRA TRPM2 TMEM52B EPO OR6B3
USP33 CMPK2 IRX4 ADAM20 CACNG3 VTCN1 OR51I2 HHIPL2 ASCL2 NUTM2D FCN1 GREM1 HEPN1 HIGD1C TMPRSS12 AOC1 SNTN PLA2G4D PADI6 SMYD1 RTN4RL1 FUCA2 BNIP3 TMEM131 RASGRP4
CYP2C18 SNPH UFSP1 PAQR3 TMEM216 RWDD2A SYT7 KLHL34 TRMT5 DHRS4L2 MMD2 PRRG3 DDB1 CYP4Z1 C19orf38 BCAM RNPEP TRPC1 PTPN12 MALL STK11 CSDC2 KIAA2012 LAMTOR5 LMAN2
LINGO2 TAF6L RASGRF1 CEP89 BTD ATP6V0B FGF12 ORC5 CHIC2 RPL5 EML5 SLC35A3 PCDHA12 RAB6B TRAPPC2 TGS1 IFT81 ACBD3 E2F1 RAB9B GTSE1 FUT8 BCL3 RPS4X

Decreased expression (117):
NOS3, MMAA, TBKBP1, DTX4, MANSC4, ATP10B, MRPL38, GPRASP2, ARSH, IL18R1, BEST1, PCDHA3, SLC7A4, PAPOLB, CSPG4, GP1BA, PIH1D2, C11orf96, CFAP54, MS4A13, AMY2B, CLDN5, ANGPT4, NPAP1, INO80D,
PCDHA4, OR2A42, NHSL3, TNFSF15, SH2D7, ASMT, PRODH, MIF, FAM50B, ANKRD61, EXOC6, INSYN2A, RNF227, IL1A, AKR7A3, CMIP, FYB2, HCK, BAHCC1, INCA1, GBP6, ALOX12B, HSD11B1, LYPD5, SLC47A1,
ALS2CL, GJD3, RPL28, GCDH, TRIM44, RAB30, CCDC144A, ANO1, FBXO48, ALDH7A1, GK, FBXO44, SUMF1, MPHOSPH9, TMEM67, LRP2BP, HTR1A, ZNF837, INHA, ACRBP, DCDC2B, PIK3R3, MRPS5, LRRTM3, MORN4,
TBC1D2B, ZNF625, HSPBAP1, SP140L, BABAM2, LUZP2, SETDB1, MUTYH, TCF4, MAML1, HGF, CHST4, PPRC1, GMEB2, ZC3HC1, NACC1, SETD1A, ACTG1, ODR4, PCSK1, MRPS15, RAC3, ACAP3, FECH, RUBCN,
CD109, CDC25C, GATD1, IL6ST-DT, SLC12A5, ARHGAP31, PER2, MT2A, CABLES2, GDPD1, IST1, RDM1, ZNF616, NCKIPSD, ANKRD13D, PRR11, OSGIN2
